Organism: Mus musculus
Source: Enrichr library RNAseq Automatic GEO Signatures Mouse
Set type: genes differentially expressed between conditions of a GEO RNA-seq study

Up-regulated or higher (250):
Slc67a1, Trak1, Sema4a, Tgfa, Cdt1, Rnf152, Pak6, Rcan3, Myo1a, Bco2, Stim2, Gjb1, Ass1, Lrrc26, Abcc3, Syngr1, Sult1b1, Vps4b, Klf9, Acox2, Hcn3, Hgsnat, Clic1, Glp1r, Anxa3,
S100a6, Actg-ps1, Cblb, Mcf2l, Fbxw9, C77370, Fut4, Btnl4, B430218F22Rik, Gsta4, Mast4, Erbb2, Elobl, Prrc1, Itgb4, Alcam, Pkp3, Frmd4b, Slc6a20a, Slc49a3, Ces2b, L1cam, Hmgcl, Vill, Adra2a,
Naaa, Nhlrc3, Gm6863, Fus, Ces2g, Fer1l4, Zfp747, Kat5, Fdps, Myo9a, Lypd6b, Runx1, Ttc22, Gkn3, Macc1, Sepsecs, Mpzl2, Xrcc4, Gsta5, Gm11847, Rgmb, Mllt3, Erbin, Adam28, Gm28036,
Bace2, Rhobtb1, Ndrg4, Kctd14, Tet3, Dlgap1, Krt80, Usp53, Ap2m1-ps, Ydjc, Fgfbp1, Gsr, Mre11a, Syt16, Rnf144b, Lima1, Tspan8, Snx7, Acsl3, Rapgefl1, Shh, Avil, Manba, Krt8, Ankrd35,
C1galt1, Slc9a8, Cgref1, Shank2, Vstm5, B4galt5, Shroom3, Ak6, Cybrd1, Trpm5, Dock1, Gm15899, Plgrkt, Tmt1a, Sord, Gramd2a, Cenpu, Tnn, Plk1, Ephx1, Pcgf5, Pip5k1b, Tbce, Sytl2, Dsc2,
Dbp, Nt5e, Tk1, Pdcd4, Foxq1, Rab27a, Dapk2, Ndufa12-ps, Ces2a, Adam10, Gk5, Rad51, Acvr1b, Gsta1, Rps12l1, Tpt1-ps3, Trip13, Fbxl9, Lrrc1, Sptssb, Atp8b1, Erbb3, Capn9, Prim2, Atl3,
Rasgrp1, Ociad2, Zdhhc13, Lgr4, Cilk1, Disp1, Ttc39a, Slc4a4, Gm9892, Arhgef28, Ern2, Pcdh1, Rep15, St8sia6, Scap, Fam135a, Brwd3, Mlph, Atp11b, Ntn4, Krt20, Lpar2, Apobec1, Pfkp, Gramd4,
Gm14494, Sgsm2, Tmem131l, Mkrn2os, Alms1, Gm6136, Igsf8, Shisa2, Cpd, Gss, Slc26a2, Pof1b, Mt1, Capg, Fads3, Pigw, Lipg, Muc5ac, Isoc1, Papss2, Trpm4, Cdk5rap1, 4930523C07Rik, Fhl1, Enpp4,
Sh3yl1, Mms22l, H6pd, Eef2k, Nqo1, Dnmbp, Snx10, Gm5537, Ints4, Mal, Ldlr, B4galnt1, Lmo4, Igdcc4, Dsg2, Tlr4, Arhgap21, Dnm2, Tm7sf3, Ndnf, Degs2, Fut8, Gm44126, Hpgd, Scnn1a,
Dnajc10, Zbed6, Rbp2, Pak4, Galnt5, Hmga2, Bcl2l11, Mia2, Cast, Cyp20a1, Arnt2, BC064078, Ugt2b34, Sptlc2, Macir, Aqp3, Pgm1, Slc6a9, Sult1d1, Tmem79, Cbr3, Cyp2s1, Ugt2b35, Tns4, Slc16a1

Down-regulated or lower (250):
Mfap5, Rapgef3, Ctss, Sgk1, Cdc42ep1, Taf9, Fbln5, Aoah, Pdgfra, Sema6d, Synj2bp, Msn, Slc24a3, Cyp1b1, Myl9, Acsf3, Sirpa, Trf, Cd22, Bcam, Sirt2, Pthlh, H2-Ab1, Lyz2, Rdh16,
Ifi203, Mfap4, Ccdc157, H2-DMa, Rnf11, Ccdc112, Pdpn, H3c14, Gdf11, Dzip1, Stab1, Irf2bp2, Bnip2, Bbln, Dse, Col1a1, Mmp12, Csf1r, Stard9, Pde1b, Mmp14, Plac9, Igfbp7, Apoe, Acvrl1,
Plekha4, Zfp966, Tent5c, Chst2, Trim50, H2-Aa, Fstl1, C1qc, Ednra, Col7a1, Fcer1g, Pea15a, Prrg3, Gm16285, Phlda3, Rcn1, Col18a1, Gm7666, Fscn1, H2-Eb1, Phgdh, Col4a6, Clpx, Ebf1, Gja1,
Gm10288, Gimap8, Dnai1, Rasgrp3, Rgs5, Col3a1, Nr0b2, Serpinh1, Gm9843, Fcgr2b, Dhtkd1, Gper1, Dpysl3, Timp2, Gm18537, Ccr2, Ccdc30, Lime1, Tmem100, Gm16867, Arhgef25, Afap1l2, Fbn1, Egfl7, Lox,
Gpnmb, Mpdz, Aif1, Jag2, C1qb, Igfbp2, Col16a1, Rcan2, Nudt4, Igfbp4, Col5a3, Adamtsl2, Ift80, Derl3, Pakap, Rgs6, Hcls1, Cd53, Moxd1, Kcnn3, Col5a1, Lama4, Postn, Tril, Ctxn1,
Spon2, Mcpt4, Copz2, Mafb, Plcl2, Nr1h3, Ptprc, Xlr3a, Fn1, Laptm5, Rab7b, Eln, Sparc, Gm2810, Il33, Srpx, AW011738, Bgn, Atf5, Lsp1, Ret, Gpr153, Sema3g, Fkbp4, Ecm1,
Ddx47, Tank, Mpeg1, Gsdmc2, Efemp1, Itm2a, Retreg1, Ccl11, Cd59b, Bcl6, Lamb1, Fndc1, Ypel2, C1qa, Septin4, Tgm2, Sostdc1, Ms4a6b, Rec8, Cd86, Col1a2, Ushbp1, Loxl2, Ifitm3, Olfm4,
Ero1b, Mmp2, Fam216a, Nckap1l, Usp50, Fcrl2, Apobr, Elovl5, Ckb, Cd52, Gfod2, Ncf1, Gm14418, Rhoj, Loxl1, Irf5, Chordc1, Col5a2, Ms4a7, Gimap6, D630003M21Rik, Klf2, Fbrs, F13a1, Nherf2,
Il10ra, Rnf187, Tia1, Vegfb, Necab1, Lgi2, RP24-560O24.2, Def8, Cyp27a1, P2rx7, Plekho1, Ccnd3, Rps12-ps9, Ybx2, Mapk8ip3, Stat5b, St8sia4, Foxf2, Cd93, Nos3, Tgfbi, H2ac25, Col6a1, Ldb2, Ttc32,
Fcgrt, Tmtc1, H3c15, Arhgap45, S1pr1, Itih5, Nbl1, Abi3bp, Gm14443, Mertk, Ifi211, Sco2, St6galnac6, Pcsk1n, Igfbp5, RP23-313J14.7, Thbd, Gm8355, Itgam, Ccn2, Pmp22, Adgre1, Cybb, Ahsa1, Ntan1

Set: Stomachs Pylori-Infected Mincle Weeks GSE136203 1
Study: GSE136203
